Set: 10-methoxyharmalan-5455
Species: Homo sapiens
Database: Harmonizome dataset CMAP Signatures of Differentially Expressed Genes for Small Molecules
Set type: small molecule perturbation
Association: gene-small molecule associations by differential expression of gene following small molecule perturbation
Measurement: gene expression by microarray

Increased expression (97):
SLC30A3 FAM182B PROZ ITGB3 PCM1 MAOB VN1R1 CHN2 ARHGAP1 PCDHGB5 DUSP9 PHF3 ATP11A AURKC MFGE8 HCG4 KXD1 DEFB4A ATOSB SIGLEC15 BCAT1 ZZEF1 MDM2 IFIT5 PPP2CB
MAP4 NUP188 NTF3 DOCK5 TMEM212 NUP88 PML NR6A1 SLC16A5 SH3BP2 ANGPT4 TAPBP CYP1B1 SLCO1A2 MAL DDX51 SVEP1 MTHFR CCRL2 DTNA DPF1 TAAR5 VARS1 ANGPTL2 ACSL5
PDK4 FGF1 ANTXR1 NFKBIB OLFML2B PAIP2B TRIO NDOR1 FZR1 SRPRA MUC3B ZNF471 SYT2 GOLGA8A CYP1A1 PPFIBP2 ZCCHC24 SLC7A9 ANGPTL7 CASP1 CXCR4 ZNF639 KCNAB1 SPRY4 EPHB2
PPP2R2B KIAA0319L RECQL5 ZNF76 PCSK6 RAD52 ANKRD7 FBXW10B ZNF750 GRK2 GPR137 CYP4F11 LMAN1 MYL10 IL9R ATAT1 RAG2 CNOT3 ARHGAP26 DGCR5 S100A7 KIT

Decreased expression (98):
- NOS1AP (nitric oxide synthase 1 adaptor protein)
- INKA2 (inka box actin regulator 2)
- ZNF611 (zinc finger protein 611)
- PRKCE (protein kinase C epsilon)
- EXO5 (exonuclease 5)
- BFSP1 (beaded filament structural protein 1)
- CRYBB2P1 (crystallin beta B2 pseudogene 1)
- LRRC37A3 (leucine rich repeat containing 37 member A3)
- CBX8 (chromobox 8)
- SETD1A (SET domain containing 1A, histone lysine methyltransferase)
- CLGN (calmegin)
- IL1RAPL2 (interleukin 1 receptor accessory protein like 2)
- PIK3R2 (phosphoinositide-3-kinase regulatory subunit 2)
- AGMAT (agmatinase (putative))
- STAG3L4 (STAG3 cohesin complex component like 4 (pseudogene))
- NCALD (neurocalcin delta)
- DMTN (dematin actin binding protein)
- LYRM9 (LYR motif containing 9)
- FANCC (FA complementation group C)
- ZNF141 (zinc finger protein 141)
- LAMC3 (laminin subunit gamma 3)
- IFT81 (intraflagellar transport 81)
- H2AC16 (H2A clustered histone 16)
- ZNF696 (zinc finger protein 696)
- CD82 (CD82 molecule)
- TMEM45A (transmembrane protein 45A)
- CLCF1 (cardiotrophin like cytokine factor 1)
- CAPN15 (calpain 15)
- CORT (cortistatin)
- CTSF (cathepsin F)
- RALGPS2 (Ral GEF with PH domain and SH3 binding motif 2)
- ANP32A-IT1 (ANP32A intronic transcript 1)
- H1-5 (H1.5 linker histone, cluster member)
- PDE8B (phosphodiesterase 8B)
- H2AC14 (H2A clustered histone 14)
- TIMM50 (translocase of inner mitochondrial membrane 50)
- TBC1D17 (TBC1 domain family member 17)
- GLB1L (galactosidase beta 1 like)
- ZFP30 (ZFP30 zinc finger protein)
- SLN (sarcolipin)
- DAPP1 (dual adaptor of phosphotyrosine and 3-phosphoinositides 1)
- EPHX2 (epoxide hydrolase 2)
- ELMO3 (engulfment and cell motility 3)
- ACTG2 (actin gamma 2, smooth muscle)
- CCP110 (centriolar coiled-coil protein 110)
- QPCTL (glutaminyl-peptide cyclotransferase like)
- PDE12 (phosphodiesterase 12)
- POMT2 (protein O-mannosyltransferase 2)
- KCNK12 (potassium two pore domain channel subfamily K member 12)
- GABRB2 (gamma-aminobutyric acid type A receptor subunit beta2)
- ZDHHC11 (zDHHC palmitoyltransferase 11)
- NT5DC3 (5'-nucleotidase domain containing 3)
- STRA6 (signaling receptor and transporter of retinol STRA6)
- NFE2L3 (NFE2 like bZIP transcription factor 3)
- PRODH (proline dehydrogenase 1)
- H2AC15 (H2A clustered histone 15)
- TTBK2 (tau tubulin kinase 2)
- PIP5K1C (phosphatidylinositol-4-phosphate 5-kinase type 1 gamma)
- MRPL41 (mitochondrial ribosomal protein L41)
- VIM (vimentin)
- MAFB (MAF bZIP transcription factor B)
- IP6K2 (inositol hexakisphosphate kinase 2)
- ALPK1 (alpha kinase 1)
- RSPH14 (radial spoke head 14 homolog)
- ETNK2 (ethanolamine kinase 2)
- DFFB (DNA fragmentation factor subunit beta)
- DBF4B (DBF4B-CDC7 kinase regulatory subunit)
- MACF1 (microtubule actin crosslinking factor 1)
- SPSB1 (splA/ryanodine receptor domain and SOCS box containing 1)
- PLEKHA2 (pleckstrin homology domain containing A2)
- VPS39 (VPS39 subunit of HOPS complex)
- HMOX1 (heme oxygenase 1)
- PIK3C2B (phosphatidylinositol-4-phosphate 3-kinase catalytic subunit type 2 beta)
- CHST11 (carbohydrate sulfotransferase 11)
- RFXAP (regulatory factor X associated protein)
- ARHGEF1 (Rho guanine nucleotide exchange factor 1)
- SMA4
- SH2B3 (SH2B adaptor protein 3)
- NOD1 (nucleotide binding oligomerization domain containing 1)
- EXD3 (exonuclease 3'-5' domain containing 3)
- SIRT6 (sirtuin 6)
- ABCB8 (ATP binding cassette subfamily B member 8)
- GPRASP3 (G protein-coupled receptor associated sorting protein family member 3)
- SKIC2 (SKI2 subunit of superkiller complex)
- IFI6 (interferon alpha inducible protein 6)
- KCNN4 (potassium calcium-activated channel subfamily N member 4)
- TSGA10 (testis specific 10)
- PLEKHB1 (pleckstrin homology domain containing B1)
- RTL10 (retrotransposon Gag like 10)
- GPNMB (glycoprotein nmb)
- PALS2 (protein associated with LIN7 2, MAGUK p55 family member)
- LYPLA2P1 (LYPLA2 pseudogene 1)
- DNAL4 (dynein axonemal light chain 4)
- C6orf47 (chromosome 6 open reading frame 47)
- MRPS18C (mitochondrial ribosomal protein S18C)
- MC1R (melanocortin 1 receptor)
- GAMT (guanidinoacetate N-methyltransferase)
- HYI (hydroxypyruvate isomerase (putative))
